Organism: Homo sapiens
Source: Harmonizome dataset LINCS L1000 CMAP CRISPR Knockout Consensus Signatures
Set type: gene perturbation
Association: gene-gene associations by differential expression of gene A following perturbation of gene B
Measurement: gene expression by L1000 assay

Increased expression (250):
TEX10, SLC38A1, TNNT1, MT1F, MT1E, MGLL, CA2, PROM1, XIC, BLNK, PLK1, SGK1, MT1H, MT1G, PCSK1N, CXCL12, MT1X, DACH1, MT1HL1, EEF1A2, DAB2, AMDHD2, CARD10, FIS1, RGS13,
LAMP5, MAP7, RFTN1, MFAP5, THBS1, BAX, MT2A, SNCA, HMGCS2, SDC1, VAMP8, SDC4, SHB, TSPAN1, TCF4, NRGN, TWF2, WDR7, EMX2, CLDN8, TNNI2, PXDC1, RTN2, CRYM, PRSS8,
ITGBL1, FBP1, RAB29, SLC3A1, TMT1A, TUFT1, HOPX, ISOC2, FST, PAPSS2, LGALS1, CRYBG1, FOXD1, NNMT, GREM1, SLC31A2, FOXG1, DRAM1, ABLIM1, DSE, FSD1, GSTA1, FBN2, CLDN10, SLC6A8,
CYB5R2, MAPKAPK2, NDE1, ERBB4, SCGB2A2, PLA2G4A, ENPP2, SLC1A1, AREG, AP1S1, EPHB4, AMIGO2, DENND1B, NPTX2, SPINK2, DHRS2, FGFR3, ENC1, FPGS, SERPINB5, PERP, CLTB, YTHDF1, BICC1, MIR22HG,
PDGFRA, CHIC2, MXRA7, DKK3, SCGB2A1, PLEKHJ1, TFF1, SPOCK1, RRAGC, CXCL14, GUK1, STXBP2, GALNT6, RABAC1, PDLIM2, ETHE1, PEG3, S100A10, GABRP, FSCN1, VIM, ELK3, KLK5, PLEKHM1, PPP1R3C,
SMURF2, CRIP2, COPE, COLEC11, NT5E, TNNI1, ASRGL1, HTRA1, UBE2S, PLCB1, MRPS12, GAREM1, KRT7, MBOAT7, RNF128, TSPAN4, COL10A1, TMEM243, PDE2A, FEZ1, BCL2L1, LIMCH1, LYZ, TNNC2, CAPG,
COL9A3, MNAT1, CRABP2, TAGLN2, SLC35A3, ANXA5, ACAA1, CDH13, SUGCT, TIMM22, SNX7, HSD17B2, MBD2, SPHK1, DNAJC6, RAP1GAP2, PDP1, EHHADH, CD9, LYN, SFRP1, PCLO, PRKD3, PLEKHF2, VNN1,
ALDOB, SYT1, PDAP1, PIM1, TP53I3, NANS, PENK, NOP16, GSTP1, GCHFR, RHOD, RAP2A, PSMD9, PDE10A, CYBA, STK39, LEFTY1, GUCY2C, PPP1R14B, U2AF1, DPYSL2, CCNG2, TMEM160, MCOLN1, HLA-DRA,
PTPRO, HOXC6, FHL1, AKAP8, BFAR, FDXR, ZNF468, SPINT1, CLU, TNNC1, KRAS, GTPBP8, BAD, MGAT1, NFATC3, PPP4C, ZFP36L2, MYBL2, MTCL1, HERPUD1, SREK1IP1, ITM2C, IGSF3, TIMM17B, HYAL1,
BCL7A, MXD4, SMPDL3A, MMP2, POR, C3orf52, LOX, SH3YL1, PDGFC, SLC17A3, CTSD, TESC, LMO2, GMDS, ARF5, CNN2, SMARCB1, TGFB1, ORC1, VAV3, TGFA, PPP2R3A, SDC2, SMAD3, SPRED2

Decreased expression (250):
RPS4Y1 EIF1AY ITM2A PAK1 SORD KDM5D NRN1 ELOVL5 LGALS3BP CD99 CHAC1 NTS GJA1 CXCL8 PIR COL1A2 ALOX5 STEAP1 HP LPAR6 CALCA RALB WFDC2 MXRA5 NID2
CAV1 PMEL IRS2 COCH CD320 FRS2 ALG8 CALCB GPM6B CHPT1 MMP8 CCL20 CNPY3 ERBB3 AKR1B10 LEF1 BCHE IGFBP5 ATP2B4 CXCL5 HAL TSPAN7 HS2ST1 COL15A1 LCP2
DCT JARID2 ABCG2 GYG2 PLEKHB1 IFI44L GLUL HBB G0S2 CNN3 SELENOP NAV3 GIMAP4 S100B SLC2A3 LCN2 CRISPLD2 CLNS1A APOL6 CXCL1 LCP1 OLFM1 TUG1 NARS2 RCBTB2
MGP MTARC1 CTH ADGRG2 PGD IQGAP1 AKR1B1 CHI3L2 OPN3 TGFB3 COL6A1 ARG1 TNC CD69 MDM2 SUN1 TYR LCK RARRES1 PRAME TGFBI HNRNPH1 LGR5 RNF167 ACP3
A2M TMEM185B WWC3 GSR GAPDH TUBB2A ENAH ADAM10 CASP1 OGT TMX4 AAMDC CCL4 MAPK14 GBP1 NEFH KANK2 NID1 DYSF MAP1B PTPN22 UBA6 CFB ATP1A2 KYNU
ALG6 PCDH9 CITED2 ALDH3A2 TTC17 GIMAP6 AVIL AP2B1 PLA1A COL4A5 NAMPT RNF38 ACACA LAMC1 GET1 GIMAP5 HOMER2 COL5A2 MCAM PELI2 LTBP1 BAG2 ALOX5AP EDNRB IKBKE
ZBTB18 GREB1 LTF VCL SRSF1 CDH1 RERE DDR2 SNRPD3 ALDH1A2 RRAGA DDX3Y ITGA4 GCLC MFAP4 STAM GPATCH8 IGLL1 ME2 RDH11 LAMA4 TBL1X NNT CGGBP1 SRPRA
PDHX RSF1 CLEC2B CLGN AKR1C2 TENT5A CEACAM6 CD46 BPHL EZH1 DHCR7 HACD3 COL6A2 SPTBN1 NR0B1 NMB GABRE CDK5RAP3 R3HDM2 PRKCB IRS1 KLK3 ST3GAL6 CSGALNACT1 NFIC
VLDLR AGT THAP12 NELL2 TMEM230 HLTF BTN3A1 ARHGEF12 ACTB LUC7L3 MLANA CHI3L1 HLA-F-AS1 GZMA YME1L1 PNN JPT2 GANAB CTNNB1 GAB2 RCOR3 NDUFA10 ZNF266 LIN7A CST7
MSX1 KCTD14 SNX13 MNDA PGGHG NPR2 TALDO1 CHEK2 CASC3 LAPTM4B POLR3G MYO1C OLFML3 USP9Y KLK2 RELB PTGER3 SLC6A1 SERPINF1 BTN3A3 DPAGT1 SERINC5 ARG2 MAVS COL3A1

Gene set: MCFD2
multiple coagulation factor deficiency 2. This gene encodes a soluble luminal protein with two calmodulin-like EF-hand motifs at its C-terminus. This protein forms a complex with LAMN1 (lectin mannose binding protein 1; also known as ERGIC-53) that facilitates the transport of coagulation factors V (FV) and VIII (FVIII) from the endoplasmic reticulum to the Golgi apparatus via an endoplasmic reticulum Golgi intermediate compartment (ERGIC). Mutations in this gene cause combined deficiency of FV and FVIII (F5F8D); a rare autosomal recessive bleeding disorder characterized by mild to moderate bleeding and coordinate reduction in plasma FV and FVIII levels. This protein has also been shown to maintain stem cell potential in adult central nervous system and is a marker for testicular germ cell tumors. The 3' UTR of this gene contains a transposon-like human repeat element named 'THE 1'. A processed RNA pseudogene of this gene is on chromosome 6p22.1. Alternative splicing results in multiple transcript variants encoding distinct isoforms. [provided by RefSeq, Jun 2010] (NCBI Entrez Gene Database, 90411)
Link: https://ncbi.nlm.nih.gov/gene/90411
